Gene set: Anacardic-Acid
Species: Homo sapiens
Database: Enrichr library LINCS L1000 Chem Pert Consensus Sigs
Set type: genes differentially expressed after treatment with a drug or compound
Resource: https://maayanlab.cloud/sigcom-lincs/#/Download

Up-regulated or higher (247):
A2M, ACAT2, ACTA2, ACTG2, ADGRL2, AHCY, AK4, AKR1B1, ALDH1A2, ALDH1A3, ALDH3A1, ANP32E, ANXA1, APOC2, APOD, AQP3, ARHGAP32, ARHGDIB, ARHGEF6, ASF1B, ASRGL1, ATP1A2, ATP5MC1, ATP5MC2, AZGP1,
BBOX1, BCAT1, BHLHE41, BIRC5, BOP1, C1QBP, CA12, CAST, CBFB, CBR3, CCL19, CCL21, CCNA2, CD200, CD320, CD59, CDC25A, CDC42SE1, CDH2, CENPN, CHEK1, CHL1, CLDN8, CMC2, CMPK1,
CNN1, COMMD9, COTL1, COX4I1, CRABP1, CREB3L1, CSTA, CTSZ, CXCL1, CXCL14, CXCL5, CXCL6, CXCL8, CYB5R2, CYC1, DBI, DHRS3, DHRS9, DPYD, EDN3, EEF1D, EHF, EN1, ENDOD1, F3,
FA2H, FABP5, FABP7, FAIM, FASN, FEN1, FGF1, FMO2, FOXC1, GABRP, GAL, GAP43, GAS1, GATM, GINS2, GNAS, GNG11, GOLT1B, GPM6B, GPX1, HAUS4, HEBP2, HLA-DQA1, HMGA1, HNMT,
HS3ST1, ICAM3, IFRD2, IMPDH2, KBTBD11, KCTD12, KRT14, KRT15, KRT5, KRT7, KRT81, LAGE3, LEFTY1, LEPR, LIG1, LIMCH1, LOX, LPAR1, LRRN3, LSM5, LTF, LXN, MAL, MAP2K6, MARCKS,
MARCKSL1, MCAM, MCM2, MCM5, MDFIC, MELK, MMP12, MPO, MREG, MTHFD1, MUC16, MUC5AC, MUC5B, MYB, MYH11, NCAPD3, NCAPH, NDC1, NDRG2, NEBL, NEFH, NES, NFIB, NME1, NME4,
NR2F1, NR2F6, OXA1L, PADI2, PAICS, PAPPA, PCDH9, PDE4B, PDGFRA, PEBP1, PEG3, PIMREG, PIP, PITX1, PLAAT3, PLAAT4, PLAC8, PLAT, PLGRKT, PLK1, PPIF, PPP1R14B, PRKCA, PSCA, PTDSS1,
PTX3, PUF60, QDPR, RAD51, RARRES1, RBMS1, RCAN1, RFC4, RGS4, RPL36, RRM1, S100A7, S100A9, S100B, S100P, SCGB2A2, SCYL2, SELL, SERPINB5, SF3A2, SFRP1, SIVA1, SLAMF1, SLC4A4, SLIRP,
SMAGP, SNRPD1, SORBS2, SPRY2, SRC, SRGN, SRPRB, SRPX, SRPX2, SSPN, SSRP1, SUCLG2, SUMO3, SUV39H1, SYNM, TACSTD2, TBC1D4, TCIM, TESC, TFDP1, TFF1, TFPI2, TGM2, THEM6, TIMP4,
TM4SF1, TMED3, TMEM223, TMEM258, TMEM47, TMPRSS4, TNC, TNFAIP3, TRIM29, TRIP13, TRIP6, TSPO, TSPYL5, TUBB, TXN, UBE2C, UPK1B, VLDLR, VPS51, WWTR1, ZDHHC6, ZWILCH

Down-regulated or lower (241):
ABAT, ABCC1, ABCC10, ABCC5, ADARB1, ADCY9, ADGRE2, ADM, AHSG, AKR1C1, AKR1C2, AKR1C3, ALB, ALOX5, AMIGO2, ANGPTL2, ANXA4, APLP2, APMAP, APOA1, APOB, APOBEC3G, APOC3, ASNS, ASPN,
ATG101, ATP2B4, BACH1, BAZ2B, BLVRB, BMP4, CADM1, CAMK2N1, CASP10, CASP8, CCN3, CCND1, CCNG2, CD164, CD55, CDKN1A, CFB, CHN2, CHST15, CITED2, CKB, CLEC3B, COL11A1, COL18A1, COL4A5,
COL5A1, COL6A2, COLEC12, COMP, CPA3, CPB1, CPE, CPVL, CREB1, CTSA, CUX1, CYFIP2, CYP2C8, DAPK1, DMXL2, DNAJA3, DNAJC12, DPP4, DSE, DSTN, ECM1, EEF1A2, ENO2, ENPP1, ENTPD4,
ETS2, EXT1, F13A1, FAM117A, FBLN1, FBXW12, FCER1A, FN1, FRY, GADD45A, GATA2, GCH1, GDE1, GEM, GLS, GMPR, GNG10, GNPTAB, GNS, GPX3, GUCY1A1, HECA, HLA-C, HLF, HMGCS1,
HSPB8, ID1, IER5, IFI27, IFI6, IFIT1, IFIT3, IFITM1, IGF2R, IL10RA, IRF7, ISG15, ITGB1, JAM3, JCHAIN, KAT2B, KCNS3, KIF5B, KLF10, KLF11, KRT18, LAPTM4B, LEF1, LMO3, LPCAT1,
LRRC15, LTBP1, MAGEA4, MAPKBP1, MB, MCOLN1, MED13, MGRN1, MICAL2, MMP2, MN1, MTCL1, MX1, MYBL1, MYH10, MYOF, NADK, NCF2, NFE2, NIT1, NOTCH2, NOTCH2NLA, NPIPB3, NPTN, NXN,
P4HTM, PBXIP1, PCMTD2, PDGFC, PEG10, PFKM, PGRMC2, PHACTR2, PHTF2, PIEZO2, PIKFYVE, PKD2, PLCB1, PLEKHM1, PLK2, PLS1, PLXNB2, PLXND1, PPFIA1, PPL, PPP1R3C, PPP2R5E, PRKCI, PRKCZ, PRSS8,
PTP4A3, PTTG1IP, RAB1A, RALGAPA1, RC3H2, REEP1, REV3L, RGS13, RHOB, RNF115, RNF128, RPS6KA5, RTN2, RTN4, RXRA, SCN3A, SDC4, SELENOP, SEPHS2, SERPINA1, SERTAD2, SESN1, SH3TC1, SIDT2, SIRT3,
SLC26A2, SLC30A1, SLC38A1, SNAP29, SOCS1, SPTSSA, SSX1, STAB1, STAM, STK38, STRN3, SUCO, SULT1A1, SVIL, SYT1, TFDP2, TGFBI, THBS2, TM7SF2, TM9SF3, TNNC2, TNNT1, TPP1, TPSAB1, TPSB2,
TRIB3, TRIM37, TSPAN13, TSPAN7, TUFT1, TUG1, TXNIP, TXNRD1, ULK1, USP32, VDAC1, VNN1, VPS13C, WBP1L, YME1L1, ZNF160
